Organism: Homo sapiens
Source: Enrichr library LINCS L1000 Chem Pert
Set type: genes differentially expressed after treatment with a drug or compound
Resource: https://clue.io/

Up-regulated or higher (130):
AAK1 ABI2 ABR ACOX1 ADRA1A AK2 AKAP1 ALDH7A1 ANKRA2 ANXA7 APOE APOOL ARHGAP11A ARHGAP28 ATXN2L AURKA BATF BHMT2 BIN3-IT1 BNIP3 C6orf62 CA12 CALCRL CAPN9 CCDC144A
CCDC40 CCNA1 CD8B CDK16 CDKN2A CDS2 CFH CHCHD7 CHMP4A CHRDL1 CIB2 CLN5 CNOT3 CNOT8 COL18A1 COL1A1 COPS7B COPS8 COPZ2 CORO1A CPNE6 CPOX CREBL2 CREG1 CRISP1
CRYGA DCPS DCSTAMP DMAC2 DNAH3 DNTTIP2 DRD1 DSG2 DYRK1A EDNRA EIF4B ELK1 EXOC7 FAS FBXL12 FOSL2 FOXC2 FUT1 FZD1 GADD45A GHR GNAQ GNB5 GOLGA1 H2AX
HES1 HFE HSPH1 IDS IFI44L IL16 IL17RC IL25 IL27RA ITGA10 ITGB3 ITM2B ITPK1 ITPR2 ITSN1 JAG2 KDM4C KIF18B LAP3 LEPR LHFPL6 LHX1 LOX MAP3K4 MCOLN1
MELK MTERF3 MXI1 NAXD NFIB NPAS2 NPHP4 NPHS1 NR0B1 NR0B2 NUSAP1 OGDH PAGR1 PGM1 PLS1 POU3F2 PRKCQ RAB11FIP2 RASA1 RBFOX1 RELB RETREG2 SNX3 SNX6 STX1A
TADA3 TCTN3 ZNF586 ZNF91 ZSCAN32

Down-regulated or lower (99):
AASDHPPT, ACSBG1, ACTR2, ACVR1, ADAM11, ADCY2, ADD3, ADH5, ADNP, ADRB3, ADSL, AGER, AKR1C1, ALX3, AP3D1, APOBEC3G, AQP7, ARHGAP25, ARHGEF17, B3GALT1, BAHCC1, BBIP1, BHLHE40, BMP4, BPHL,
BRF2, CALY, CAMK2B, CASP6, CBS, CDC42EP4, CDHR1, CDK10, CDK5RAP3, CDK9, CEP104, CEP76, CHP2, CIAPIN1, CISD1, COL4A3, COPS2, CPSF7, CYP2A7P1, DCLK2, DDX3X, DDX43, DMAC2L, ECEL1, FAM149B1,
FBXO11, FGA, FHL2, FKBP1A, FXYD7, GAA, GABRR2, GATA3, GNAS, H3C8, HFE, HIP1R, HLA-DMA, HRC, IFNA2, IL4R, INF2, ING1, JMJD6, JPT2, KCNA6, KCND3, LINC01565, LPGAT1, LYRM1,
MAPKAPK2, METRN, METTL4, MOG, MPP3, MSH6, NOP56, NOSIP, NQO2, PCM1, PTPN1, RECK, RFX5, RPAP1, RUVBL1, SESN1, SH3BP5, TBC1D1, TBC1D31, TMCO1, TMEM258, TSPAN3, UBE2L6, WASHC3

Gene list: CPC014 A375 6H-h7270-10.0
